Gene list: PTK2 knockdown 96h PC3
Species: Homo sapiens
Database: Enrichr library L1000 Kinase and GPCR Perturbations
Set type: genes differentially expressed after knockdown, knockout, mutation or overexpression of the named gene
Resource: https://clue.io/

Up-regulated or higher (300):
ABCC9, ACHE, ADAMTS20, ADCY9, ADGRV1, ADRA1A, AKAP13, ALAS1, AMELX, ANKMY1, ANKRD36BP2, ANTXR1, APBA3, APC2, ARHGEF2, ARID1A, ARSD, ASIC4, ATF7, ATF7IP, ATF7IP2, ATP2C2, ATP8B2, ATXN2L, BAZ2A,
BAZ2B, BCL9, BMP1, BMP3, BTBD7, BTRC, C3orf18, C5, CACNA1G, CADM4, CAPN11, CBLB, CCDC186, CCDC28B, CCDC57, CDC14A, CDH12, CDH15, CDKN1A, CEACAM4, CES1P1, CFAP70, CHMP1B, CLCN7, CPT1A,
CRYGB, CSNK1G3, CTSD, CUX1, CXCR4, CYLC1, CYSLTR2, DCAF8, DIS3, DKFZP434C153, DLGAP4, DNAH3, DNAJC4, DOC2B, DOCK5, DRICH1, ELL, EP300, EPM2A, ERC2-IT1, F2RL3, FABP2, FAM131B, FGF7, FLJ11292,
FLJ11710, FLJ13224, FOXO4, FOXP3, FZR1, GABARAPL3, GAPDH, GBX2, GCNT4, GDF11, GJA9, GLP1R, GM2A, GPER1, GPR37L1, GRIK2, GTPBP1, H1-5, H2AC13, H2AC14, H2AC17, H2BC10, H2BC13, H2BC14, H2BC6,
H2BC7, H2BC9, H3C6, H4C13, H4C4, H4C8, HAB1, HCN2, HDAC6, HECTD3, HERC2P3, HMOX1, HNRNPUL2, HPS1, HR, HSD17B14, HUWE1, IDS, IFNA2, IFT54, IGHA1, IGLV6-57, IKZF3, IL23A, INF2,
INO80D, IQSEC3, IST1, IZUMO4, KCNA4, KCNJ13, KDM4A, KDM5B, KDM5C, KDM8, KHDRBS1, KIF3C, KSR1, LAMC3, LDHAL6B, LINC03124, LMX1B, LOC100134713, LOC100506162, LOC57399, LRFN3, LRRC75B, MAGEB3, MAST2, MAX,
MCF2, MED12, MED14, MMP24, MPL, MRTFA, MTMR8, MVP, MXD1, MYF5, MYH14, NAA60, NCOR2, NEU2, NFE2L1, NGFR, NKX2-5, NLGN3, NR2C2, NRG2, OGG1, ONECUT1, OR7E24, OSBPL10, OTUD4,
P2RX3, P2RY1, PARD6A, PBXIP1, PCBP3, PCDHGA9, PCDHGB6, PCNX2, PCYT1B, PDE3A, PDK2, PDX1, PHF21A, PKNOX1, PNRC1, POLR2A, POU3F1, PPARA, PPARD, PPEF2, PPP2R5B, PRDM9, PRKD1, PROZ, PRR14,
PRSS53, PRX, PSEN2, PSG1, PTCH1, PTCRA, PTENP1, PTPN6, PUM1, PYGO1, QSER1, RAB8B, RANBP10, RAP1GAP, RARS2, RELB, REPS1, RNF122, RNF5, RNLS, RPL13, RPL24, RPL35A, RPLP2, RPS20,
RPS28, RSU1, RUNX1, S100A4, SAFB, SAFB2, SAMD14, SCN7A, SEMA3D, SEMA6C, SENP5, SERGEF, SFRP5, SH3PXD2A, SIRT3, SLC15A1, SLC24A1, SLC25A16, SLC41A3, SMAD9, SMARCC2, SMG6, SOCS3, SP2, SPATA1,
SPTLC3, STK25, SYF2, SYNJ2, TAF4B, TANK, TBC1D17, TDRD1, TECTA, TEX13A, TLL1, TMEM127, TMEM212, TMEM59, TMSB4Y, TNKS, TNRC6B, TNS1, TPT1, TRADD, TRAFD1, TRIM62, TRPC4, TSGA10, TSHZ2,
TUT1, VCPIP1, VRTN, WDR33, WDTC1, WNK1, XIST, ZFTRAF1, ZKSCAN7, ZKSCAN8, ZMIZ2, ZMYM5, ZNF10, ZNF155, ZNF224, ZNF355P, ZNF362, ZNF384, ZNF444, ZNF446, ZNF484, ZNF75D, ZSCAN2, ZSWIM8, ZZEF1

Down-regulated or lower (300):
PSPN, HSDL2, CA5A, LY6G6E, LLPH, NUP54, XYLB, SHMT1, SSTR1, RINT1, BMP8B, AMELY, TADA2A, KHDRBS2, PACC1, SCNN1G, SULT1E1, SLC8A1, PARP2, RGS12, CIITA, DUS2, KIF15, BIRC5, CDC20,
GIPR, NUDCD3, MIOS, GAD2, PRKN, OR7C1, CENPA, CUL3, CENPI, GP2, TNFRSF8, CDC25C, FKRP, IGHG1, SLC49A3, PVT1, EXOG, NUP88, CAMK4, ZCCHC4, BRCA1, PRIM1, MPP3, UNC93A, ANAPC13,
PTK2, CYRIB, HAT1, RPA1, KLK15, IPO9, NRF1, HTR7P1, AGK, PTPRJ, RAD51, GLRA1, RPS3A, KCNA5, MYBL2, RS1, DUSP3, SSX7, ASIC3, RFC1, PRKACG, IL17A, UCHL5, IL12A, OPN1SW,
OXCT2, CENPT, AQP2, NUP205, TRIM46, HOXD12, NUP133, DHFR, DCTN5, ADCK2, ATP2B3, GP6, PPP2R5A, OCLM, ZSWIM1, POLD1, KRT35, INTS7, RPL7, CINP, GART, HJURP, KDM4D, COL19A1, DHX34,
PRLR, ZSCAN32, EMX1, PHTF2, FNDC8, GLE1, CAMKK2, SUV39H2, RPLP0, FRS3, COPS7B, CENPQ, DELEC1, CDC45, SLC7A10, CDCA3, LOC100507619, GUCA1B, ANKRD2, OR2B6, IL22, TCP10L3, DLGAP2, TBL1Y, ASIC2,
SRSF7, BNIP1, CTAGE11P, FANCA, NCAPH, SEC14L3, LIN7B, CDCA8, RAB3D, FHL2, IL3, KIF11, PBOV1, EEF1A2, CDX4, PNLIP, USP24, MIR600HG, PKMYT1, CFAP46, RPL3L, AOC2, ERCC6L, NUP85, DRD4,
FIRRM, RBMXL2, AVPR2, CACNG1, BUB1, LOC100131298, ING2, CBL, SDHB, OPRL1, SKA1, MCM3, PYGL, ADRB1, FRMD8, LRRC40, ESRRB, TXNRD2, GRM8, MTNR1A, XRCC6, DSCC1, SLC6A2, RORB, NCAPG,
PRIM2, LOC100287483, TIMELESS, HMMR, TUB, FAM182B, OR7A17, FBXO40, NCBP1, CNGB3, METTL5, RGSL1, IL4, RPL7A, EEF1AKMT2, GAS8-AS1, ARHGAP11A, B3GALT1, SMC2, CYP2R1, MYO3A, TK1, AKAP3, HTR1E, RPL10,
ANKEF1, PLA2G2E, RHOT1, OR5I1, CIDEA, MAGOH2P, SSX5, CYP2A7P1, PFKFB4, NUP155, DSN1, NDUFA5, WDHD1, KCNQ3, CRYBB2, ULK4, RPS24, GDF15, ADAM5, CATSPERG, TRAIP, TUBA8, KPNA1, HPS4, HCRTR1,
SOX14, KCNV2, TOP3A, TIMM17A, GPR50, GUCY2D, PHF2, PPY2P, SSX2IP, PTTG3P, ANAPC1, HABP4, NF2, CWF19L1, H2AZ1, SLC16A8, RPN1, LINC00474, PRAMEF11, PCDHA5, CNOT1, AZGP1P1, PPFIA4, TM2D1, OR1F2P,
NOL10, OR10C1, PLK4, OR2S2, CDC7, WNT1, EXOC6B, OR6A2, TUBGCP2, APBB1, FRMD4B, RAD54L, RDH8, CKS2, KRTAP1-3, SLC5A4, CCNB2, PREX2, UMPS, ATAD5, SGK2, INSL6, MRE11, GINS3, EXOSC7,
AUNIP, NLRP1, S1PR2, GTSE1, TRPC7, SPTLC1, TAF6L, CHAF1A, KRT37, ZNF343, FOXE3, STK3, IFT56, BCAP29, GRIN2B, SNRPB, COPS5, NCKAP1, PPP1R37, CYREN, FGF6, PRKAG2, TRMO, FOXRED2, FANCC
